Organism: Homo sapiens
Source: Enrichr library LINCS L1000 Chem Pert
Set type: genes differentially expressed after treatment with a drug or compound
Resource: https://clue.io/

Up-regulated or higher (27):
- ADRB2 (adrenoceptor beta 2)
- CD14 (CD14 molecule)
- LCN2 (lipocalin 2)
- NPY (neuropeptide Y)
- TSC22D3 (TSC22 domain family member 3)
- MT1X (metallothionein 1X)
- MET (MET proto-oncogene, receptor tyrosine kinase)
- GPER1 (G protein-coupled estrogen receptor 1)
- GPX3 (glutathione peroxidase 3)
- CD163 (CD163 molecule)
- MMP9 (matrix metallopeptidase 9)
- MT1G (metallothionein 1G)
- TXNIP (thioredoxin interacting protein)
- CHI3L1 (chitinase 3 like 1)
- C1QA (complement C1q A chain)
- HLA-C (major histocompatibility complex, class I, C)
- CFB (complement factor B)
- MT1E (metallothionein 1E)
- RHOV (ras homolog family member V)
- GSN (gelsolin)
- SERPINA3 (serpin family A member 3)
- MT2A (metallothionein 2A)
- MYLK (myosin light chain kinase)
- IGHM (immunoglobulin heavy constant mu)
- MT1H (metallothionein 1H)
- IFITM1 (interferon induced transmembrane protein 1)
- IFI16 (interferon gamma inducible protein 16)

Down-regulated or lower (20):
PBX3, NR2F6, TMEM45A, GSTM3, DKK1, HOPX, SPRY4, SPINK1, CXCL8, SLC4A4, XIST, WSB2, SLC1A4, CDC25A, UTP14A, TFRC, RNF128, STK26, EPHA3, CCNE2

Gene list: LJP006 MCF7 3H-AZD-8055-3.33
